Edoxudine
Homo sapiens, Enrichr library LINCS L1000 Chem Pert Consensus Sigs

Set type: genes differentially expressed after treatment with a drug or compound
Resource: https://maayanlab.cloud/sigcom-lincs/#/Download

Up-regulated or higher (248):
AAMDC, ABHD14A, ACSL4, ACTN4, ACVR1, ADAMTS5, ADH5, ADIPOQ, AFP, AKR1B1, AKR1B10, AKR1C1, AKR1C2, AKR1C3, AKR7A2, AKR7A3, ALDH2, ALDH3A2, ALDOA, AMDHD2, ANPEP, ANXA4, ASB13, ASL, ASPH,
ATP5F1D, ATP8A1, BANF1, BCAM, BET1, BEX4, BPHL, CAPN1, CASD1, CASP10, CASP3, CAVIN1, CCL20, CD1D, CD36, CD44, CDC42EP1, CDC42EP3, CDR2L, CENPU, CHAC1, CHMP6, CITED2, CLEC10A, CLEC2B,
COBLL1, COL6A2, COMMD8, CORO1C, CRABP2, CRIP1, CXCL11, CXCL12, CXCL2, CYBRD1, DACH1, DAD1, DAPK1, DCK, DCT, DCXR, DEFA5, DEGS1, DNM1L, DPP4, DSP, ELK3, EMX2, ENPP2, EPHX1,
EPS8, EXOSC5, EXT1, FLG, FLNB, FOLR1, FRMD4B, FSD1, FST, G6PD, GADD45GIP1, GAS6, GCNT3, GLS, GMDS, GNG11, GOLT1B, GPNMB, GPX1, GSN, GSTP1, HACD2, HEBP2, HERC5, HES1,
HLA-DQA1, HNMT, HOXB6, HOXC4, HPGD, HRAS, HSD17B12, IARS2, ICAM2, ID1, ID4, IFI44, IFI44L, IFI6, IFIT1, IFNGR1, IFRD2, IGFBP6, IL6R, INA, IPO13, ISOC1, KCNE4, KCTD12, KLK5,
KYNU, LAMB3, LEPROTL1, LGALS2, LGALS3, LGALS3BP, LGR4, LIMD2, LSM5, LUM, LY96, LYPD1, MAB21L1, MARCKS, MDFIC, MFAP5, MGAM, MGST3, MRPL12, MRPL23, MRPS12, MRTO4, MX2, NAPA, NBL1,
NDFIP1, NDN, NDP, NDUFS8, NME1, NR3C1, NRP1, NSG1, NUSAP1, NUTF2, NVL, OAS3, OAZ3, PCYT2, PDGFC, PDLIM7, PEG10, PGAM1, PKM, PLAAT3, PLXNC1, POLR2L, PON3, PPP1R14B, PRKAR2B,
PTGER2, PTX3, PYCARD, QPCT, RBP4, REG1B, RHOBTB1, RIPOR2, RNF144A, RNF7, RNH1, ROBO1, RPS5, RPS6KA5, RRS1, RTN2, RTN3, S100A10, SAC3D1, SEC23A, SERPINB2, SFRP1, SGCE, SGK1, SH3BGRL3,
SH3BP4, SI, SIRPA, SLC25A1, SLCO3A1, SMAD1, SMARCA1, SMPDL3A, SNAI2, SNRPG, SOCS2, SORT1, SPARC, SPINK2, SPINT2, SPP1, SQLE, SREBF1, SRM, SSR4, SST, ST3GAL5, STAP2, SUPV3L1, TAF10,
TAX1BP3, TBXAS1, TEX30, TFPI2, TGFB1, THBS1, THBS2, TIMM9, TIMP3, TLR4, TM4SF1, TM4SF20, TM7SF2, TMEM126B, TMEM258, TSPAN4, TYMP, UPP1, VANGL1, VEGFC, VNN1, WASHC4, YIPF5

Down-regulated or lower (247):
NEBL, CHI3L1, KRT13, ZNF264, SYBU, A2M, PLA2G5, MT1M, PIK3R1, TXNIP, SAT1, EIF1AY, COBL, HMGCS1, TFPI, ACTA1, LTF, CNOT4, E2F2, ACSL5, SMPX, NES, RALGPS1, MSX1, MKNK1,
GZMA, FEM1C, CST1, KAT2B, SERPINA3, MT1X, GRIA1, MAGEA3, C3, AEBP1, MMP1, RAD23B, MT2A, SLC26A2, SLC24A3, PTPRN2, SPRR1B, SRPX2, HSPA5, BTG2, AQP1, NFAT5, ACKR3, DNAJA1, SAMD4A,
DLD, MFHAS1, LY75, SCGB1A1, LRP4, ECHDC2, SLC1A3, RUBCNL, WFDC1, HOPX, PMP2, PPARG, SYNM, RUNX1, SERPINB9, KDM5D, MYBPC1, UGCG, PSMD7, HP, MAGI2, SPRR3, SLC2A5, CCND2, AKAP12,
GAD1, RPIA, ASXL2, ACTC1, TNC, KRT6A, CLIC5, MYH11, MT1F, GBP2, CA2, HSPA4, DAXX, F3, ZMYND8, S100P, MICB, ANOS1, MELK, HSPB8, VAMP1, PARP8, GPRC5A, VEGFD, NPY1R,
ZBTB38, DLG5, PRF1, ATP1A2, MSMB, MME, FCGBP, TMED5, ZFC3H1, MYLK, PLCE1, APLNR, TGM2, VEGFA, IRS2, PPM1A, CHPT1, ATXN1, CHD7, KDM3A, TTN, OPHN1, HSD17B6, VAMP8, HLA-DOB,
BAG3, LPL, FCGR3B, CBX7, ABAT, CRABP1, SLN, TNFAIP6, APBB2, HSD11B1, PLIN2, TRIM9, MT1G, PTPRZ1, HOMER1, ENTPD1, DIO2, AGO3, PCMTD2, MKNK2, ARAP2, NAMPT, KCND3, USP7, MTF2,
RASA1, SORL1, KRT23, COL4A5, DNAJA3, ANK2, DTNA, NLGN4X, SERPINB3, CASP7, LEF1, FILIP1L, NFATC3, AQP3, SPRY4, SEC14L1, CNDP2, G0S2, CHRDL1, SORBS1, PCDH9, IKZF1, NTRK2, ARPC5L, ACSL6,
HMGCS2, PRKCQ, HSPA2, SLC14A1, TAP1, MAGEA6, SCRG1, GAL, R3HDM2, SPRR2B, SELENBP1, MUC5B, CPA3, HSPA8, FGFR3, ADCY9, ARMCX3, NDRG2, MMP16, SATB2, LYPLA1, AGR2, SORD, KLF9, ABHD2,
EPB42, CERS6, CYCS, TMEM100, CNTNAP2, ENC1, TFF3, C7, MAGEA1, NCALD, PDGFA, MT1H, APOL1, CRYAB, RGCC, C1R, TCN1, DEFB4A, SPARCL1, HEATR1, SERPINI1, RAB14, NOTCH1, DCUN1D1, CH25H,
ELF5, SERPINB4, RPS4Y1, FABP4, BTN3A2, GPER1, PLP1, PIP5K1B, SIK1, MAMLD1, THBS4, GPM6B, SLC15A2, ABCC5, WIF1, SLC4A1, DLK1, SLC2A1, PDE8B, VAV3, AQP4, PTCH1
